# Nfkbia KO mouse GSE63012 sample 2329

Organism: Mus musculus
Source: Enrichr library Gene Perturbations from GEO
Set type: genes differentially expressed after knockdown, knockout, mutation or overexpression of the named gene
Resource: http://www.ncbi.nlm.nih.gov/geo/

Up-regulated or higher (398):
1110059G02Rik, 1700012B09Rik, 1700063H04Rik, 1700109G14Rik, 2010003K10Rik, 2310068J16Rik, 2510003B16Rik, 2900001G08Rik, 2900017F05Rik, 3110035C09Rik, 3110039C02Rik, 3300002P13Rik, 4122401K19Rik, 4833422C13Rik, 4930432B10Rik, 4930590A17Rik, 4933431K14Rik, 5033425G24Rik, 5530400C23Rik, 5730414N17Rik, 5830469G19Rik, 5930433N17Rik, 6430590A07Rik, 8030442B05Rik, 9530086O07Rik,
A130004G07RIK, AA407175, Abca4, Abca8a, Abi3bp, Acot1, Acox2, Adamts1, Adamtsl3, Adh1, AF067061, Ager, Ak7, Aldh1a2, Amtn, Anpep, Aqp1, Aqp4, Arsg, AU020206, AU021895, AU022240, B130052P14Rik, B230114P17Rik, BC034090,
Bhmt, Bicc1, Bmp6, Bmp7, C030046G05, C3, C77190, C77626, Calml4, Ccl19, Ccn2, Cd5, Cd74, Cd9, Cdh1, Cdh17, Cdhr4, Cdkn1c, Celsr1, Cep162, Cep83os, Cfap126, Cfap161, Cfap263, Cfap299,
Cfap300, Cfap52, Cfap96, Cfh, Chia1, Cldn2, Cldn7, Clec10a, Clic6, Cltrn, Cnmd, Coch, Col1a2, Col3a1, Col6a1, Col6a3, Col8a1, Col8a2, Col9a3, Colec12, Cox6b2, Cox8b, Cp, Crabp2, Csf3r,
Ctxn3, Cul4b, Cxcl5, Cyp1a1, Cyp2u1, D4Ertd617e, D5Ertd215e, D8Ertd56e, Dab2, Daw1, Ddr2, Defb1, Defb11, Deup1, Dkk4, Drc12, Dynlrb2, Ecrg4, Eda2r, Ednrb, Efemp1, Lbp, Elovl7, Emb, Emp3,
Enkur, Enpp2, Eomes, F13a1, F5, Fam117a, Fam47e, Fam50b, Fap, Fbxo32, Fgfbp1, Fmod, Folr1, Foxa1, Foxc2, Frem2, Gabrg1, Gbp10, Gbp2, Gbp3, Gbp6, Gbp7, Gbp8, Gjb2, Glra2,
Gm10010, Gm10482, Gm12689, Gm15122, Gm16136, Gm16233, Gm16405, Gm19569, GM19818, Gm19935, Gm20559, Gm7072, Gpr34, Gpr6, Gpr88, Gpx8, Grifin, Gstt2, Gulp1, Gvin1, H2-Aa, H2-Q6, H2-Q7, H2-T11-ps, H2ac19,
H3c10, Hba-a2, Hbb-b1, Hfe, Hoatz, Hp, Hsbp1l1, Hspb9, Ifi27l2a, Ifih1, Ifit3, Ifitm1, Ifitm3, Ifitm6, Ifngr1, Igf2, Igfbp2, Igtp, Iigp1, Il13ra2, Il4, Iqub, Irf6, Irgm2, Islr,
Itih2, Kcne2, Kcnj13, Kif9, Kl, Klhl4, Krt18, Krt8, Lacc1, Lama1, Lepr, Lgals3bp, Lilrb4a, Litchi, LOC100039111, Lpar6, Lrp4, Lrrc23, Lrrc34, Lrrn4cl, Lum, Lyz1, Lyz2, Mael, Mageb16,
Mamdc2, Mapkapk3, Mdfic, Med9os, Meig1, Mgp, Mid1, Mir100hg, Mir155, Mlf1, Mmp14, Mmp2, Mns1, Mpzl2, Mrc1, Mrc2, Msantd1, Myo1h, Myoc, Naglu, Nat8f5, Neat1, Neurod6, Nfkbie, Nid2,
Nkx2-2, Nt5dc1, Nxt2, Oca2, Ooep, Mia, Otx2, Pbld2, Pcolce, Pcolce2, Pdha2, Perp, Phldb2, Pih1d2, Pla2g4a, Plac9, Plch1, Plscr2, Pms1, Pon3, Postn, Pou1f1, Ppp1r3b, Prg4, Prlr,
Prr32, Psmb9, Ptgds, Pudp, Pwwp4a, Pmp22, Pxylp1, Rab39a, Rbm43, Rbp1, Rdh5, Relb, Rhag, Rhbg, Rnase1, Rnf138rt1, Rnf152, Rras, Rsph1, Rsph10b, Sema3b, Serpina1a, Serpina1c, Serpina3a, Serpinb1a,
Serpinb1b, Serping1, Serpinh1, Sft2d3, Sgms2, Spp1, Slc10a4-ps, Slc12a2, Slc13a4, Slc15a3, Slc16a12, Slc16a13, Slc16a6, Slc22a8, Slc25a31, Slc26a7, Slc2a12, Slc37a2, Slc39a4, Slc47a1, Slc4a2, Slc4a5, Slc6a13, Slc6a20a, Sln,
Smad9, Smim22, Snai1, Sncg, Snord89, Socs3, Sostdc1, Sowahc, Sox2, Sp8, Spaca1, Spata1, Spo11, Steap1, Steap2, Sulf1, Sult2a2, Tac4, Tcea3, Tceanc, Tcstv2c, Tdpoz1, Tgfbi, Tgtp1, Thada,
Thbd, Thbs2, Tlr1, Tlr2, Tlr3, Tmc6, Tmeff1, Tmem181c-ps, Tmem182, Tmem98, Tnfsf13, Lcp1, Traf3ip2, Traf3ip3, Trav3-3, Trf, Trhde, Trim30d, Trpm3, Tspo, Tst, Ttc23, Ttr, Tuba1c, Twist1,
Uaca, Ube2c, Usp18, Vamp8, Vat1l, Vgll3, Vstm4, Vwf, Wdr86, Wfdc18, Wfdc2, Wfikkn2, Xlr3b, Xlr4c, Zfhx4, Zfp185, Zfp36l1, Zfp867, Zfp972, Zic1, Zic2, Zic3, Zic5

Down-regulated or lower (202):
Dusp14, Omt2b, Fam222a, Gm3893, Nnat, Actl7b, 2210408I21Rik, Il1r2, 9230109A22Rik, Cyp4f15, Tmem9, Net1, 3100002H09Rik, Fpr-rs4, Gm16491, Fam89a, Kcng4, 5830443J22Rik, LOC100047604, Gm19439, Echs1, Gstm6, Birc5, Snhg17, 8030445P17Rik,
Saa2, Pde6b, Ghrhr, Atp6v0a4, Actl7a, Sftpc, Gm3402, Mnx1, E230032D23Rik, Mapk15, Klf4, Gm19531, Smtn, Tsc2, 4930555B11Rik, Eppk1, Mllt1, AU018877, AA407782, Pik3cg, 4930402C16Rik, Pcdhb4, Ddi1, Spem1, Spdye4a,
D5Wsu152e, Med27, 9530034D02Rik, 1700120E14Rik, Klra3, C130075A20Rik, Klra18, 1110004F10Rik, Nfil3, 4732419C18Rik, Chit1, 4930420G21Rik, Gm5083, Frzb, Adam8, Gm94, Krt73, Fgf18, 4933433H22Rik, Pkib, Shroom1, Ptcra, Dok3, AU040972, 4930552P12Rik,
Fam3d, Spen, Rnf148, 2310047D07Rik, 5730403I07Rik, 0610006L08Rik, D430020J02Rik, AW061147, 4921534H16Rik, 2610028H24Rik, Mrgprb1, Ctse, Ccl21a, Rin2, Ccnb3, Dmp1, Stag3, LOC552873, Efcab6, GM19512, Sgk1, Hmox1, Tnfrsf25, Bdnf, H1f9,
Klf2, AU018466, Taf12, Mbl1, Plaur, Tcl1, Idi2, 2510017J16Rik, Gm10857, AI662245, Egr2, U90926, Ttc1, Ctla2b, Sycp2, Lat, A130064L14RIK, Prr5, Dusp5, C430002N11Rik, Cd96, 2900012M01Rik, Gm15728, Ccdc57, Dio3os,
Slc22a16, Glrx, Etnppl, Pgap2, C77609, 4930507A01Rik, Magea4, Gm16316, Sult1a1, Ifna1, Gm20274, B230334L07Rik, Ube2g2, 5830490A04Rik, Fahd1, Mgat4e, Arc, H3c2, Tmem225, 2410087M07Rik, Ctrl, Bsg, Itga7, Gtf2f2, Asb11,
Myo3a, 4930423K06Rik, 5430427G11Rik, A930024E05Rik, Tpgs1, 9230114K14Rik, Spink8, 4930488B22Rik, AI851613, Serpina3c, Lad1, Hspa1b, Fgf21, 4930483J18Rik, 4930406D14Rik, 4930442J19Rik, Plin4, Fosb, Prm3, Nfkbia, C78888, 2210416J07Rik, Prph, Cacng3, Klc3,
Hoxa7, Gab3, Lct, 2610528J11Rik, Dio2, Cybrd1, Txk, Msln, Gjd4, Btbd17, Barx1, Myh8, Arrdc2, Hspa1a, Tecr, 4732423E21Rik, D830016K09Rik, Cdk20, 9130019P16Rik, Gfra4, Gm19929, Ppp6r1, Pimreg, Magix, 4732490B19Rik,
Krtap5-2, Fignl1

Study: GSE63012
